Organism: Homo sapiens
Source: Enrichr library LINCS L1000 Chem Pert
Set type: genes differentially expressed after treatment with a drug or compound
Resource: https://clue.io/

Up-regulated or higher (78):
- AKR1C3 (aldo-keto reductase family 1 member C3)
- IMPG1 (interphotoreceptor matrix proteoglycan 1)
- PRPF4 (pre-mRNA splicing tri-snRNP complex factor PRPF4)
- KCNJ14 (potassium inwardly rectifying channel subfamily J member 14)
- CCDC144A (coiled-coil domain containing 144A)
- BRD3OS (BRD3 opposite strand)
- ULK2 (unc-51 like autophagy activating kinase 2)
- KAT8 (lysine acetyltransferase 8)
- ALDH3B1 (aldehyde dehydrogenase 3 family member B1)
- ADH5 (alcohol dehydrogenase 5 (class III), chi polypeptide)
- PPP1R10 (protein phosphatase 1 regulatory subunit 10)
- GLRX (glutaredoxin)
- GYG2 (glycogenin 2)
- IGHM (immunoglobulin heavy constant mu)
- DICER1 (dicer 1, ribonuclease III)
- C6orf47 (chromosome 6 open reading frame 47)
- EPS8L2 (EPS8 signaling adaptor L2)
- KNG1 (kininogen 1)
- CD47 (CD47 molecule)
- CLU (clusterin)
- ALDOB (aldolase, fructose-bisphosphate B)
- GOLGA2 (golgin A2)
- CNTFR (ciliary neurotrophic factor receptor)
- INO80B (INO80 complex subunit B)
- AURKA (aurora kinase A)
- PSMB10 (proteasome 20S subunit beta 10)
- DNMT1 (DNA methyltransferase 1)
- ACTL7A (actin like 7A)
- NPHP4 (nephrocystin 4)
- HMBS (hydroxymethylbilane synthase)
- MIA2 (MIA SH3 domain ER export factor 2)
- EHMT1 (euchromatic histone lysine methyltransferase 1)
- ITGA7 (integrin subunit alpha 7)
- ABI2 (abl interactor 2)
- EIF1AX (eukaryotic translation initiation factor 1A X-linked)
- AGL (amylo-alpha-1,6-glucosidase and 4-alpha-glucanotransferase)
- AKAP13 (A-kinase anchoring protein 13)
- CLCNKB (chloride voltage-gated channel Kb)
- ATP5PO (ATP synthase peripheral stalk subunit OSCP)
- OSBPL7 (oxysterol binding protein like 7)
- KCNQ2 (potassium voltage-gated channel subfamily Q member 2)
- APAF1 (apoptotic peptidase activating factor 1)
- SEC63 (SEC63 protein translocation regulator)
- CD93 (CD93 molecule)
- KIF22 (kinesin family member 22)
- AGRN (agrin)
- FUBP1 (far upstream element binding protein 1)
- CARMIL1 (capping protein regulator and myosin 1 linker 1)
- CLN8 (CLN8 transmembrane ER and ERGIC protein)
- PRPF18 (pre-mRNA processing factor 18)
- ATP2A3 (ATPase sarcoplasmic/endoplasmic reticulum Ca2+ transporting 3)
- ITPR1 (inositol 1,4,5-trisphosphate receptor type 1)
- CRH (corticotropin releasing hormone)
- HAVCR1 (hepatitis A virus cellular receptor 1)
- IL6ST (interleukin 6 cytokine family signal transducer)
- SMAD3 (SMAD family member 3)
- MARS1 (methionyl-tRNA synthetase 1)
- PRKCI (protein kinase C iota)
- NRG1 (neuregulin 1)
- CEP68 (centrosomal protein 68)
- MAP7D1 (MAP7 domain containing 1)
- PSMB5 (proteasome 20S subunit beta 5)
- ITGA4 (integrin subunit alpha 4)
- LRPAP1 (LDL receptor related protein associated protein 1)
- HDGFL3 (HDGF like 3)
- ANGPT2 (angiopoietin 2)
- MLN (motilin)
- KNL1 (kinetochore scaffold 1)
- CINP (cyclin dependent kinase 2 interacting protein)
- MTCL1 (microtubule crosslinking factor 1)
- SFRP1 (secreted frizzled related protein 1)
- PDIA5 (protein disulfide isomerase family A member 5)
- AHR (aryl hydrocarbon receptor)
- CENPC (centromere protein C)
- ATP6V0A1 (ATPase H+ transporting V0 subunit a1)
- RPS6KB1 (ribosomal protein S6 kinase B1)
- APOE (apolipoprotein E)
- BCR (BCR activator of RhoGEF and GTPase)

Down-regulated or lower (50):
- GUCY1B2 (guanylate cyclase 1 soluble subunit beta 2 (pseudogene))
- METTL4 (methyltransferase 4, N6-adenosine)
- BAHCC1 (BAH domain and coiled-coil containing 1)
- CYP2C9 (cytochrome P450 family 2 subfamily C member 9)
- CCL4 (C-C motif chemokine ligand 4)
- ATP5MG (ATP synthase membrane subunit g)
- BBS4 (Bardet-Biedl syndrome 4)
- NIPSNAP2 (nipsnap homolog 2)
- C11orf71 (chromosome 11 open reading frame 71)
- ATP7A (ATPase copper transporting alpha)
- HEMK1 (HemK methyltransferase 1, mitochondrial release factors N(5)-glutamine)
- ADRA1A (adrenoceptor alpha 1A)
- BAZ2A (bromodomain adjacent to zinc finger domain 2A)
- ZNHIT3 (zinc finger HIT-type containing 3)
- XPO7 (exportin 7)
- RPAP1 (RNA polymerase II associated protein 1)
- ZNF79 (zinc finger protein 79)
- GATA3 (GATA binding protein 3)
- IL16 (interleukin 16)
- KCND3 (potassium voltage-gated channel subfamily D member 3)
- CCPG1 (cell cycle progression 1)
- ASGR2 (asialoglycoprotein receptor 2)
- AOAH (acyloxyacyl hydrolase)
- B3GNT1
- JPT2 (Jupiter microtubule associated homolog 2)
- NRTN (neurturin)
- CREG1 (cellular repressor of E1A stimulated genes 1)
- FUCA1 (alpha-L-fucosidase 1)
- ACO2 (aconitase 2)
- FAM234B (family with sequence similarity 234 member B)
- ZYX (zyxin)
- CDC14A (cell division cycle 14A)
- BHMT2 (betaine--homocysteine S-methyltransferase 2)
- NRSN2 (neurensin 2)
- ATP8A1 (ATPase phospholipid transporting 8A1)
- CHRNG (cholinergic receptor nicotinic gamma subunit)
- ITFG1 (integrin alpha FG-GAP repeat containing 1)
- TASL (TLR adaptor interacting with endolysosomal SLC15A4)
- VIPAS39 (VPS33B interacting protein, apical-basolateral polarity regulator, spe-39 homolog)
- QTGAL (queuosine-tRNA galactosyltransferase)
- ZNHIT6 (zinc finger HIT-type containing 6)
- ZNF787 (zinc finger protein 787)
- ZNHIT2 (zinc finger HIT-type containing 2)
- LPGAT1 (lysophosphatidylglycerol acyltransferase 1)
- ZNF783 (zinc finger protein 783)
- GRIN2C (glutamate ionotropic receptor NMDA type subunit 2C)
- ANGPTL2 (angiopoietin like 2)
- ZSCAN12 (zinc finger and SCAN domain containing 12)
- RALGDS (ral guanine nucleotide dissociation stimulator)
- FKBP4 (FKBP prolyl isomerase 4)

Gene set: CPC019 MCF7 6H-BRD-K55116708-10.0
